Organism: Homo sapiens
Source: Harmonizome dataset Tahoe Therapeutics Tahoe 100M Perturbation Atlas
Set type: drug perturbation
Association: gene-drug perturbation associations by differential expression of gene following drug perturbation
Measurement: gene expression by RNA-seq

Increased expression (100):
- TIMP3 (TIMP metallopeptidase inhibitor 3)
- RAI14 (retinoic acid induced 14)
- MEF2A (myocyte enhancer factor 2A)
- MTSS1 (MTSS I-BAR domain containing 1)
- PDE4D (phosphodiesterase 4D)
- LMO7 (LIM domain 7)
- PALM2AKAP2 (PALM2 and AKAP2 fusion)
- CD55 (CD55 molecule (Cromer blood group))
- NAV2 (neuron navigator 2)
- CEMIP (cell migration inducing hyaluronidase 1)
- ST3GAL6 (ST3 beta-galactoside alpha-2,3-sialyltransferase 6)
- SOD2 (superoxide dismutase 2)
- FTH1 (ferritin heavy chain 1)
- PDLIM5 (PDZ and LIM domain 5)
- PSD3 (pleckstrin and Sec7 domain containing 3)
- ZC3H12C (zinc finger CCCH-type containing 12C)
- SULF1 (sulfatase 1)
- NFATC2 (nuclear factor of activated T cells 2)
- TGM2 (transglutaminase 2)
- ZEB1 (zinc finger E-box binding homeobox 1)
- ATP9A (ATPase phospholipid transporting 9A)
- SQSTM1 (sequestosome 1)
- ARHGEF28 (Rho guanine nucleotide exchange factor 28)
- TNS3 (tensin 3)
- SLC14A1 (solute carrier family 14 member 1 (Kidd blood group))
- AHNAK (AHNAK nucleoprotein)
- PTPN1 (protein tyrosine phosphatase non-receptor type 1)
- PLEC (plectin)
- EFNA5 (ephrin A5)
- NRIP1 (nuclear receptor interacting protein 1)
- SLC5A3 (solute carrier family 5 member 3)
- UTRN (utrophin)
- NCOR2 (nuclear receptor corepressor 2)
- ITCH (itchy E3 ubiquitin protein ligase)
- ABI3BP (ABI family member 3 binding protein)
- FNIP1 (folliculin interacting protein 1)
- TXNIP (thioredoxin interacting protein)
- OSBPL6 (oxysterol binding protein like 6)
- TENM4 (teneurin transmembrane protein 4)
- KCNK1 (potassium two pore domain channel subfamily K member 1)
- RASA3 (RAS p21 protein activator 3)
- MINDY2 (MINDY lysine 48 deubiquitinase 2)
- EIF4A2 (eukaryotic translation initiation factor 4A2)
- ZMYND8 (zinc finger MYND-type containing 8)
- HERC4 (HECT and RLD domain containing E3 ubiquitin protein ligase 4)
- KLHL24 (kelch like family member 24)
- MEGF6 (multiple EGF like domains 6)
- KCTD12 (potassium channel tetramerization domain containing 12)
- BACE2 (beta-secretase 2)
- CELSR1 (cadherin EGF LAG seven-pass G-type receptor 1)
- EEF1A1 (eukaryotic translation elongation factor 1 alpha 1)
- CDH11 (cadherin 11)
- SERPINE2 (serpin family E member 2)
- DOK5 (docking protein 5)
- MYOF (myoferlin)
- CNTNAP3 (contactin associated protein family member 3)
- DOCK9 (dedicator of cytokinesis 9)
- JMJD1C (jumonji domain containing 1C)
- PCCA (propionyl-CoA carboxylase subunit alpha)
- C4BPB (complement component 4 binding protein beta)
- RPS6KA5 (ribosomal protein S6 kinase A5)
- PICALM (phosphatidylinositol binding clathrin assembly protein)
- MAML3 (mastermind like transcriptional coactivator 3)
- ARHGAP21 (Rho GTPase activating protein 21)
- EXOC4 (exocyst complex component 4)
- LRRC8C (leucine rich repeat containing 8 VRAC subunit C)
- RALA (RAS like proto-oncogene A)
- ANXA11 (annexin A11)
- DENND5A (DENN domain containing 5A)
- PCDH1 (protocadherin 1)
- IGF1R (insulin like growth factor 1 receptor)
- HLA-E (major histocompatibility complex, class I, E)
- LYST (lysosomal trafficking regulator)
- PHF3 (PHD finger protein 3)
- N4BP2L2 (NEDD4 binding protein 2 like 2)
- SMYD3 (SET and MYND domain containing 3)
- PELI2 (pellino E3 ubiquitin protein ligase family member 2)
- RPRD1B (regulation of nuclear pre-mRNA domain containing 1B)
- RNF217 (ring finger protein 217)
- MYH9 (myosin heavy chain 9)
- FRMD6 (FERM domain containing 6)
- MECOM (MDS1 and EVI1 complex locus)
- SPATA13 (spermatogenesis associated 13)
- PACS1 (phosphofurin acidic cluster sorting protein 1)
- PARP4 (poly(ADP-ribose) polymerase family member 4)
- DSPP (dentin sialophosphoprotein)
- NCOA6 (nuclear receptor coactivator 6)
- CPEB2 (cytoplasmic polyadenylation element binding protein 2)
- USP33 (ubiquitin specific peptidase 33)
- RICTOR (RPTOR independent companion of MTOR complex 2)
- MT1E (metallothionein 1E)
- PHC3 (polyhomeotic homolog 3)
- DAB2 (DAB adaptor protein 2)
- GOLGB1 (golgin B1)
- UBE2H (ubiquitin conjugating enzyme E2 H)
- PFKFB3 (6-phosphofructo-2-kinase/fructose-2,6-biphosphatase 3)
- MROH1 (maestro heat like repeat family member 1)
- SESTD1 (SEC14 and spectrin domain containing 1)
- HDAC9 (histone deacetylase 9)
- CDKN2A (cyclin dependent kinase inhibitor 2A)

Decreased expression (100):
GAPDH, TMSB10, PTMA, B2M, RPS21, MT2A, IFITM3, HSP90B1, TPT1, FLNB, RPLP2, YWHAB, RPS6, S100A10, LMNA, NUCKS1, RPS8, POTEF, VCL, S100A6, GNAS, RPLP1, RPL11, RPS19, NDRG1,
HLA-B, ID1, MARCKS, PGK1, S100A2, PSMA7, ZC3HAV1, HSPA5, RPS13, ITGA6, ARL6IP1, IFITM1, TOP2A, IFI6, RPS3, FTL, LDHA, SH3BGRL3, RPL35A, ATP1B1, ENO1, COX4I1, RPL23, CNRIP1, S100A11,
RPS24, HSP90AA1, RPL32, EIF2S2, INTS6, RPL12, RPL8, RPL34, IGF2, KTN1, PKM, UQCRB, MBNL1, HIVEP3, RPL36, RPL19, HNRNPA2B1, LRRFIP1, STC1, TPX2, HNRNPH1, RPL36A, ANLN, EGR1, LOC112694756,
VDAC1, KRT17, IFI27, SLC25A5, ITGA2, ATP5F1E, SEC61G, ALCAM, MKI67, DST, RPL37A, ERC2, TAGLN2, RPS25, CAP1, RPL7A, S100A4, RPS12, RPS29, IL1RAPL1, ACTN4, CENPF, RPS14, ACTG1, ZNFX1

Gene list: Resveratrol_Hs 766T
Resveratrol perturbation in Hs 766T cell line (Tahoe Therapeutics)
